Silenced gene: STARD5
Species: Homo sapiens
Database: CM4AI KOLF21J CRISPRi Gene Perturbation Atlas, Harmonizome

Up-regulated genes (318):
NTSR2, FAM240A, MBTD1, SMIM45, APBB1, CFAP65, FCN3, LRRTM1, HSF2, ENTHD1, LY6G5C, PRPH, ZNF703, PAGE4, ZNF541, GATA2, PTPN12, CDKL3, BET1, SLC17A3, ZW10, PRICKLE4, CSF1, ZDHHC20, LCT,
MAP2K6, SIX3, BCO1, CFC1, CPLX2, GHDC, SLC2A3, GABRA6, TBC1D3L, C1QL2, UBA2, RABL2B, LGALS12, PRTN3, ZSCAN31, GPR19, MIOX, TACR2, SH3RF1, HYAL3, PDF, PKDREJ, RHOC, WNT11, EMC7,
DRD5, SEMA6A, GYPB, MS4A3, KLLN, GLP2R, NLRC5, SPATA31G1, PPBP, ASCL5, NUDT18, RGS21, H3C13, MYOC, SFXN3, GLB1L3, XCR1, RBP2, PARP10, TSPAN1, ABTB1, TAL2, SGCA, UCN3, TBXT,
HDAC4, MSR1, RGL4, IRF2BP2, AZGP1, FAM81B, C1QL3, CXCR3, SOST, SP6, TOR4A, LRRC3C, HNF1B, CATSPER3, HPGDS, SLC4A7, FAM90A1, SLC5A11, OLIG1, JSRP1, CFAP97D2, SSTR1, CAGE1, HSD17B8, UPK1B,
ERVV-1, SPATA31H1, TRIM15, GHRHR, SPINK1, TAF13, LDHAL6B, TRH, VLDLR, NBEAL2, CGAS, MAG, DRD2, APOA1, GARIN1A, SERPINB2, POU2AF1, CFAP299, MTA1, MMACHC, FBXO5, ABI3BP, CRIP2, UPB1, OR52P1,
NR4A2, NR0B1, PRDM12, GRIPAP1, FOXN4, TMEM233, GIP, NECTIN4, ST8SIA3, ZNF668, ALPG, TDO2, RAD9B, BTK, ENTPD8, OR51B5, IZUMO4, TIMELESS, TNFRSF6B, TUG1, C3orf22, S100G, GFPT1, CBX8, NKAIN3,
RGPD1, PARVG, SSTR2, LAIR1, ERAS, CISH, C11orf86, MYC, OR2F1, TDRD6, IGIP, STK3, GRIN2C, IHO1, ZC3H11B, MAGT1, FABP1, ADIRF, SNRK, KCNK4, ARHGAP30, F12, CD69, KREMEN1, CAMKV,
PCDHB13, MOS, NKX3-2, ERCC4, ZFYVE21, RNF44, FOLR1, PLEKHA1, LTB, TMEM260, GPR35, GPR149, IGF1R, UCP1, SOSTDC1, EFCAB9, CBLL1, DUSP8, PHF1, BOLL, XCL1, GFI1, LRRC14B, SLC6A1, TBC1D28,
PNLIPRP2, CCNO, KCNJ9, TFAP4, IL1R2, MID1, PPP2R5C, GUCY2F, TIGD4, ADGRE3, EXOC3L4, PAX8, SULT6B1, CMPK2, BLNK, TWIST1, USP44, AKAP13, SERINC4, KCNT1, SP7, ADH1A, LITAFD, DBH, ERICH4,
LTA, ROBO4, ZNF652, DIAPH1, LIMS4, SLC2A2, SLC22A7, IFIT1B, C2orf76, SYNCRIP, PTGER2, MYOT, JAG1, TP53I11, DDX10, ZNF208, DNAJC5, LGALS9, PRM1, MSI2, AP1G1, LYRM9, AANAT, AGXT2, GCOM1,
HECW2, TPPP2, LST1, TEX36, ZNF746, MOGAT3, PAX9, ALKBH1, CCDC14, IFT52, IL17C, C2orf78, ZDHHC3, C17orf114, CACNA1E, SLC16A12, CYP27C1, CUL3, HPX, STAP2, OTOA, FAM124B, DOCK3, NAB1, CRHR1,
OR2AT4, GDF9, TOMM20L, LRRTM2, APOB, NLN, CATSPERB, SRGN, MINDY4B, MCHR1, THPO, C1orf53, GPR12, NLRP3, ECHDC2, CYSRT1, RGS4, SLC44A3, NPC2, OR2A5, CEP95, GFI1B, PIWIL2, HGD, PDXDC1,
MROH1, THEMIS, STAT5B, TCF25, CSF1R, ZP2, DIRAS2, DEFB107B, UTRN, PCDHGC4, OR2D2, TSPAN8, CCDC9B, FETUB, WDR64, LSM4, ABCB11, MPL
